Set: L-Thyroxine (sodium salt pentahydrate)_HOP62
Species: Homo sapiens
Database: Harmonizome dataset Tahoe Therapeutics Tahoe 100M Perturbation Atlas
Description: L-Thyroxine (sodium salt pentahydrate) perturbation in HOP62 cell line (Tahoe Therapeutics)
Set type: drug perturbation
Association: gene-drug perturbation associations by differential expression of gene following drug perturbation
Measurement: gene expression by RNA-seq

Increased expression (100):
TRIO, AKAP12, UACA, SIPA1L3, CALM1, MT2A, MYO10, RPS6, CD44, PLOD2, HSP90AB1, GBE1, DCBLD2, SERPINE1, RFX8, HSP90AA1, ELL2, JARID2, TPT1, RRM2, ENO1, NAV1, SLC2A3, CDCP1, RPS2,
PITPNC1, VEGFA, FAM13A, MSN, HIVEP2, NUCKS1, SPOCK1, CENPF, ANKRD12, SEPTIN9, ITGA2, HSPA8, PPFIBP1, RPS3, NPM1, TOP2A, ERRFI1, RAI14, DTNA, LRRFIP1, PLAUR, TPM3, KTN1, STC1, MAP1B,
ASPH, ITGB1, MYH9, MAP4K4, KMT2E, RPL12, PPARD, RPL37A, AXL, RNF24, NGLY1, G0S2, RPS8, ZEB1, KPNA4, MAML3, MYO9B, RPS12, EFNA5, TPI1, ANKRD11, PCBP3, TLN1, LAMB3, CLTC,
CADM1, MACF1, TPX2, RPL9, PTPN12, SMAD3, CAPRIN2, UBA6, ETS1, LAMC1, RPL7, RPL37, TAC4, NECTIN2, CHD1L, P4HA1, HNRNPU, NR3C1, TNIP1, RPL26, GOLGA4, PTPRM, NDRG1, DSG2, PALM2AKAP2

Decreased expression (100):
FN1 HMGA2 HSPA5 CDH13 EGR1 VIM GAPDH EXT1 AHNAK IGFBP3 IGF2 LOX PHLDA1 CXCL8 VCL FMN1 LOC112694756 IGF1R FTH1 SBF2 RPL35A LIMCH1 ALDH1A3 HDLBP COL5A1
INHBA COL7A1 NABP1 IL1B ANKRD28 FNDC3B TMSB10 TENM2 SLIT2 COL6A1 ADARB1 HSP90B1 ABL2 COL1A1 SLC38A2 MKLN1 THBS1 PLEC IER3 SCD FLNA LPP FOSB PTPRG MORF4L2
PTGS2 PABPC1 TUBB SDK1 SOX5 GNAS ARF1 BSG MBD5 COPA ARIH1 UAP1 SUPT3H APBB2 NUFIP2 INTS6 TMEM263 GLG1 AEBP2 DENND1A CANX CD55 EXOC6B MBNL2 PAN3
PCNX4 SPARC NECTIN3 PDGFRB GNPDA1 ZBTB20 POLR2A EGFR BRIP1 PRKCA SAMD3 NF1 GANAB SEC31A TIMP2 ZNF148 COPB2 ADAMTS6 RPL34 F3 SAR1A SND1 GNB1 FOS ARF4
